Silenced gene: VEZT
Species: Homo sapiens
Database: CM4AI KOLF21J CRISPRi Gene Perturbation Atlas, Harmonizome

Up-regulated genes (258):
CCNO CXCR2 TMEM236 SLC7A14 ITGAL C16orf86 LURAP1L SLC25A3 DOCK11 NOTCH2NLR DNAJC5G PKDREJ ASCL1 TUBA3D PLD6 PABPC5 FLI1 IL6 RPA4 BEST1 LOX OR8D4 LYG2 LOC122539214 RCAN1
TNNI3K ENKUR HPX TICAM1 NPIPB15 EGFL6 PLEKHM2 GALNT8 MRAP WFDC10A TIGIT PCDHB13 APOBEC4 MECP2 PNLIPRP1 NR1H4 SHISA7 HLF KCNA6 MYEOV PSORS1C2 KCNC2 OR2AG1 STMND1 IL5
DRP2 GPR132 S100Z PXT1 PLEKHG7 AMDHD1 GUCY1A1 C9orf85 ST8SIA4 SLC16A11 IGFL2 BTNL8 POU4F2 VN1R2 NMBR CDH5 SP6 ZNF835 ZNF726 GHDC CFAP141 CBX6 ANKHD1 RSAD2 GP1BB
RAMP3 IDI2 COX7B2 DDX60 ZNF257 CPNE5 TCEA3 CHRNA6 TBPL2 ADGRG3 RADIL CLCN1 HHAT DUSP15 C5orf58 TPTE CEP70 VPS26A MUCL1 P2RX6 DLG1 MFAP4 SERPIND1 PRR20G ZSCAN22
MRLN PLET1 CELF6 LHX1 FAM86B2 IZUMO4 KRTAP13-4 PDCD1LG2 IDO2 ADAP1 RASGRP4 LCT CNIH3 MCCD1 POLR3A GAGE10 SMIM47 ARSH ACADL TP63 RTP3 TSPAN16 DAGLA SLC28A1 GCOM1
PCDHB14 EBF3 SPRR2G GABRA2 OR2A14 QRICH2 ZC3H11C TXLNB SPMAP2 MYT1L KMT5A SFTA2 PEX16 SLC5A5 CFAP61 SLC12A1 DNAJC18 HNRNPA1L2 ARL8A GC NAT1 AMBP GOLGA8R ALX3 NKX2-5
ARPC3 NUDT18 SMR3B ALDH8A1 SMIM36 IFIT1 H4C1 ALOX15 PLEKHD1 SYP PLA2G2A INPP1 FXYD4 RP1L1 C1orf232 PIP4P2 ASMT KCNK7 MYMK DNMT3L GABRR2 MUCL3 ULBP3 C11orf96 EFCAB3
IRF5 SPAG8 ZNF324B TRPV6 PRH1-TAS2R14 SERPINB3 CIART DDTL LMO1 C1QTNF1 XIRP2 HRH4 DAND5 DKK2 BHLHE40 HES4 CD274 CEP295NL KIF5A OVOL1 RAG1 SLC26A9 MINDY4B H1-6 GYPB
OVCH1 GVQW3 GNB2 SULT1A3 ANKRD65 SLC25A36 SMPD3 AHSG ZPBP PHB2 OTOF BRICD5 CDK6 RIBC1 AZGP1 ZZZ3 ZNF471 HCN2 TRADD RUMY1 FYB2 SLC2A9 TP73 GPR20 POGLUT3
ISLR2 NPY1R HSD17B8 NRG2 L1TD1 VEGFD DEFB135 PTPN7 UNC13C UPK3A LRRC56 NAT16 ZNF599 NRN1 SPATA3 LIF ZNF648 HSF5 PLA2G10 RNF17 TBC1D28 GSTA2 PRF1 MAGED4 SLC22A6
GREP1 FOXL2 FNTB CLCNKB NQO2 SLC6A17 CD160 FIBIN
